Gene set: BRD-K99252563_QL-XII-47_PC3_24_h_1.11_um
Species: Homo sapiens
Database: Harmonizome dataset LINCS L1000 CMAP Signatures of Differentially Expressed Genes for Small Molecules
Set type: small molecule perturbation
Association: gene-small molecule associations by differential expression of gene following small molecule perturbation
Measurement: gene expression by L1000 assay

Increased expression (42):
- KAZN (kazrin, periplakin interacting protein)
- NPTX2 (neuronal pentraxin 2)
- PRAME (PRAME nuclear receptor transcriptional regulator)
- PDGFD (platelet derived growth factor D)
- ESRP1 (epithelial splicing regulatory protein 1)
- LIMCH1 (LIM and calponin homology domains 1)
- RNASE1 (ribonuclease A family member 1, pancreatic)
- CD34 (CD34 molecule)
- FZD5 (frizzled class receptor 5)
- JAG1 (jagged canonical Notch ligand 1)
- NFATC3 (nuclear factor of activated T cells 3)
- TIMP3 (TIMP metallopeptidase inhibitor 3)
- FRZB (frizzled related protein)
- ADGRF5 (adhesion G protein-coupled receptor F5)
- LPAR6 (lysophosphatidic acid receptor 6)
- RAD23B (RAD23 nucleotide excision repair protein B)
- HES1 (hes family bHLH transcription factor 1)
- TIPARP (TCDD inducible poly(ADP-ribose) polymerase)
- H1-0 (H1.0 linker histone)
- SCGB2A1 (secretoglobin family 2A member 1)
- EGFR (epidermal growth factor receptor)
- RND3 (Rho family GTPase 3)
- MCL1 (MCL1 apoptosis regulator, BCL2 family member)
- ANPEP (alanyl aminopeptidase, membrane)
- TSPAN4 (tetraspanin 4)
- AQP3 (aquaporin 3 (Gill blood group))
- DLK1 (delta like non-canonical Notch ligand 1)
- PTGS2 (prostaglandin-endoperoxide synthase 2)
- EGR1 (early growth response 1)
- SLC27A3 (solute carrier family 27 member 3)
- CRABP1 (cellular retinoic acid binding protein 1)
- IER2 (immediate early response 2)
- PDIA3 (protein disulfide isomerase family A member 3)
- F11R (F11 receptor)
- HEY1 (hes related family bHLH transcription factor with YRPW motif 1)
- EPB41L4B (erythrocyte membrane protein band 4.1 like 4B)
- CLC (Charcot-Leyden crystal galectin)
- ID1 (inhibitor of DNA binding 1)
- NOTCH1 (notch receptor 1)
- IARS2 (isoleucyl-tRNA synthetase 2, mitochondrial)
- CXCL14 (C-X-C motif chemokine ligand 14)
- ARNT2 (aryl hydrocarbon receptor nuclear translocator 2)

Decreased expression (32):
- AMACR (alpha-methylacyl-CoA racemase)
- SNX10 (sorting nexin 10)
- RAB31 (RAB31, member RAS oncogene family)
- VAV3 (vav guanine nucleotide exchange factor 3)
- STC1 (stanniocalcin 1)
- SERPINA3 (serpin family A member 3)
- RARRES1 (retinoic acid receptor responder 1)
- PRKCA (protein kinase C alpha)
- ACAT2 (acetyl-CoA acetyltransferase 2)
- AP1S2 (adaptor related protein complex 1 subunit sigma 2)
- SH3BP5 (SH3 domain binding protein 5)
- PRR15L (proline rich 15 like)
- SLC7A11 (solute carrier family 7 member 11)
- CHI3L1 (chitinase 3 like 1)
- PTN (pleiotrophin)
- 1060P11.3
- BEX1 (brain expressed X-linked 1)
- HOMER1 (homer scaffold protein 1)
- MMP1 (matrix metallopeptidase 1)
- IRS2 (insulin receptor substrate 2)
- CHI3L2 (chitinase 3 like 2)
- SERPINA1 (serpin family A member 1)
- MMP7 (matrix metallopeptidase 7)
- PSD3 (pleckstrin and Sec7 domain containing 3)
- PCP4 (Purkinje cell protein 4)
- CD44 (CD44 molecule (IN blood group))
- FXYD5 (FXYD domain containing ion transport regulator 5)
- HP (haptoglobin)
- TSPAN8 (tetraspanin 8)
- KCNJ16 (potassium inwardly rectifying channel subfamily J member 16)
- PKIA (cAMP-dependent protein kinase inhibitor alpha)
- RGS2 (regulator of G protein signaling 2)
